quercetin DB04216 mouse GSE4262 sample 3433
Mus musculus, Enrichr library Drug Perturbations from GEO

Study: GSE4262
Set type: genes differentially expressed after treatment with a drug or compound
Resource: http://www.ncbi.nlm.nih.gov/geo/

Up-regulated or higher (323):
2410002F23Rik, 4933428G20Rik, 5730408K05Rik, Aacs, Abhd14a, Ada, Adamdec1, Agr2, Ahsa2, Akap8, Akr1b7, Alox15, Aloxe3, Alyref2, Ampd2, Anp32e, Antxr2, Apol9b, Aqp4, Arglu1, Atad3a, Atp2c2, Atrip, AU021092, Avpi1,
Bccip, Bcl6b, Blnk, Bmp2, Bmp4, Bst2, C1qa, C1qbp, Ca12, Casp4, Ccl20, Ccnl2, Cdk5rap3, Cenpt, Cep104, Ces2g, Chd7, Chkb, Chst14, Cirbp, Cklf, Cks2, CLCA4, Cldn6, Clec2d,
Clec5a, Clic4, Clk2, Clps, Cluh, Cmpk2, Coil, Cpne1, Cpox, Cps1, Creb3l1, Crip2, Ctbs, Cxcl10, Cyp27a1, Cyp2c29, Cyp51, D17H6S56E-5, D2Ertd127e, D2Ertd239e, D8Wsu26e, Dcaf13, Dcakd, Ddx17, Ddx39b,
Ddx60, Defa-rs10, Defa-rs2, Defa24, Defa29, Defa31, Defa4, Defa5, Dhx58, Dll1, Dlx4, Dmbt1, Drd2, Dspp, Ebi3, Edem2, Eef1b2, Elovl6, Epcam, Erdr1x, Ermp1, Ern2, Fam110a, Fam81a, Farsb,
Fasn, Fbl, Fdft1, Fgfbp1, Fhdc1, Fnbp4, Foxa1, Foxa3, Foxb2, Gar1, Gars1, Gatm, Gcg, Gcsam, Gm2897, Gm3373, Gm3579, GM3601, Gm7536, Gm9222, Gm9706, Gnl3, Gp1ba, Gpam, Gps2,
Gstm5, Gzmk, H19, H1f0, H2-Q10, H2-T13, H2ac23, H3f3b, Helz2, Hmgb2, Hmgb3, Hmgcs1, Hmgcs2, Hnrnpa3, Hnrnpd, Hnrnpm, Hoxa11, Hsf1, Hspbp1, Hspd1, Idi1, Ifi44, Ifit1, Ifit2, Ifit3,
Ifitm2, Ifrd1, Igh-VJ558, Igkv6-23, Igkv8-30, Impdh2, Inhba, Insl5, Irf2, Irgm1, Isg15, Itln1, Ivns1abp, Jchain, Jkampl, Kcne3, Kdm3a, Krt10, Krt12, Krt85, Krt86, Krtap5-4, Lbr, Ldlr, Leng8,
Lgals3bp, Lgals6, Lipt2, LOC100044627, LOC100048552, LOC100135765, LOC100504128, LOC433053, Lsm12, Lyz1, Madcam1, Mc1r, Mettl1, Mki67, Mmp7, Mpeg1, Mphosph6, Mprip, Mptx1, Msh6, Msln, Msmo1, Mt2, Myb, Myh7,
Myo9a, Naalad2, Nde1, Ndrg1, Ndufaf1, Neat1, Nicn1, Nktr, Nmnat1, Nr1d1, Nt5c2, Nt5e, Oas1a, Oas2, Oas3, Oasl1, Or5g26, Otoa, P2rx6, Pabpn1, Pcdha11, Phlda1, Pisd, Pisd-ps3, Pla2g2a,
Plscr1, Plxdc1, Pnliprp1, Pnliprp2, Rbp7, Ppid, Ppil4, Ppp4r3a, Psd3, Ptma, Pttg1, Pvalb, Rab30, Rasa2, Rbmx2, Reg4, Rel, Ren1, Ripk2, Rnf145, Rpa3, Rpl36al, Rpl6, Rplp1, Rps14,
Rps26, Rps5, Rps8, Rsad2, Rtn1, S100a6, Cd36, Scd2, Sclt1, Sema4g, Sgk2, Sh3bp1, Sil1, Slc11a2, Slc15a3, Slc1a5, Slc20a1, Slc26a3, Slc39a8, Slc47a1, Slfn3, Slfn4, Smim10l1, Smox, Snhg1,
Snhg5, Snhg6, Snhg8, Snord47, Socs3, Spats2l, Spidr, Spink4, Sprr1a, Sqle, Srrt, Srsf5, Srsf6, Ssr2, St3gal1, Stat5a, Sytl2, Tac4, Taf9-ps, Tbx6, Tenm1, Tex12, Tk1, Tlx3, Tnc,
Tpm4, Tppp3, Trafd1, Trav3-3, Trh, Trim30a, Tsen15, Tspan12, Tuba1b, U2af2, Usp18, Usp33, Uts2, Vopp1, Vps16, Wiz, Wnt3a, Xylb, Zcchc7, Zfp280c, Zfp598, Zscan26, Zzz3

Down-regulated or lower (277):
0610005C13Rik, 2210409E12Rik, 2310022A10Rik, Aamdc, Abca8b, Abcc2, Abcc6, Abhd11os, Acaa1b, Acot11, Acot12, Acsm1, Actg2, Adamts1, Adap2, Akp3, Amn, Ang, Dao, Ap1ar, Aqp7, Tat, Atf3, Atg9b, Atm,
Atp2c1, Bcl2l15, Bcl7c, Bco1, Bco2, Bhlhe23, Bik, Blcap, Bloc1s5, Bpifb5, Btg2, Ca2, Ca3, Ccdc71l, Ccne2, Cd3g, Cd48, Cd74, Cdk8, Cdx1, Celsr1, Ces2a, Ces2c, Cfd, Chac2,
Ckb, Cox18, Cox6b2, Cpne2, Creld1, Crot, Cst6, Cst7, Ctdspl, Ctnna2, Ctsl, Cubn, Cxcr4, Cyb561, Cyba, Cpn1, Cyp2c68, Cyp3a41b, Cyp4f16, Dcaf12, Dct, Ddt, Defa15, Cr2, Dio1,
Dipk2a, Dnajc5b, Dynlt1a, Ebpl, Edn2, Eipr1, Eno3, Enpp3, Eola1, Ereg, Espn, F12, Fabp6, Fam114a2, Fam162a, Fam3c, Fam3d, Fbln1, Fbln5, Fbxo25, Fcer1g, Ferry3, Fhit, Fhl1, Fshr,
G6pc1, G6pd2, Gabarapl1, Galnt1, Galnt10, Galr2, Gbp2, Gclm, Gdpd1, Gja10, Glo1, Glrx, Glrx2, Gm13999, Gm15270, Got1, Gpd2, Gpr155, Gpr35, Gpx2, Grk5, Gsk3b, Guk1, H2-Aa, H2-Ab1,
H2-DMa, H2-DMb1, H2-Eb1, H2-T11-ps, H2bc4, Hck, Hdac5, Hexim1, Hoxd13, Hspa1b, Hsph1, Igfbp6, Igk-V21, Ikzf2, Immp1l, Irgm2, Itgae, Itgb5, Klhl10, Klkb1, L2hgdh, Lama3, Lipe, Lmx1a, Lrp6,
Lsm1, Ltb4r1, Ltb4r2, Ly75, Lypd8l, Lyz2, Mageb3, Mageh1, Mbd3l1, Mbl2, Mcfd2, Mfap4, Mfhas1, Mgat4c, Mical1, Mme, Mob2, Ms4a3, N4bp2l1, Naip1, Naip5, Ncmap, Ngef, Nkg7, Nln,
Nnat, Npl, Nr1i2, Nudt5, Numb, Oplah, Osgin1, Oxct1, Pals2, Papln, Pcdhb21, Pcyt1a, Pde6d, Pdgfc, Pdk4, Pgam2, Pik3r2, Pkn1, Plaat3, Pnp2, Pnpla8, Pof1b, Polr3c, Pon3, Prcc,
Prdx5, Prnp, Prr5, Cap1, Prxl2b, Psmd6, Ptch2, Ptprr, Pxk, Rab17, Retnlb, Rhd, Rnf103, Rnf121, Rnf6, Rnpep, Rwdd2b, Saa1, Saa2, Sart1, Scamp1, Sdc4, Sectm1b, Serac1, Slc13a1,
Slc16a1, Slc22a30, Gda, Slc25a20, Slc26a2, Slc30a9, Slc31a1, Slc35f5, Slc41a2, Slc46a1, Slc52a2, Slc52a3, Slc60a1, Smg8, Smpdl3a, Smpdl3b, Snhg14, Snta1, Snx16, Sowaha, Spg21, Spmip5, St3gal4, Stk25, Sucnr1,
Suox, Tcim, Tepsin, Thrsp, Tiparp, Tlcd2, Tmbim1, Tmem128, Tmem140, Tmem71, Tmprss3, Tmt1b, Tnp2, Tor1a, Tpgs1, Trappc13, Tsc22d1, Ttc36, Ubd, Ube2l6, Uggt1, Upp1, Usp25, Vwa1, Zfp61,
Zim1, Zswim6
